Organism: Homo sapiens
Source: Harmonizome dataset NIBR DRUG-seq U2OS MoA Box Gene Expression Profiles
Set type: drug perturbation
Association: gene-drug perturbation associations by differential expression of gene following drug perturbation
Measurement: gene expression by RNA-seq

Increased expression (117):
GPX4, FKBP1A, RPL37, TIMP1, LGALS3BP, PPIB, APRT, PMEPA1, MT2A, C12orf57, ANAPC11, RPS19, RPL28, HDAC5, IFITM2, LY6E, RPL27A, RPS5, RNF145, RPS16, MZT2A, SERF2, HRNR, RPL18A, RPL18,
MZT2B, RHOC, HMGA1, HCFC1R1, ATP6V0B, CDK2AP2, RPS2, GAS6, LGALS1, LSM7, ETV4, TGM2, TNFRSF12A, C19orf33, BLOC1S1, CALU, GUK1, VIM, ID1, TNNI3, RPS15, FAAP20, NT5DC2, NNMT, ITM2C,
SELENOM, ITGA3, NTMT1, RPL29, RPL37A, MUC12, RPS9, S100A6, MCM5, MRPL13, CCNI, IFITM3, NDUFB7, CIB1, CST3, SQSTM1, RPL13A, CTSB, NOP10, RPS28, WDR13, ROMO1, GRINA, GABARAP, RABAC1,
ZNHIT1, CLEC11A, THOC6, SRRM5, ARL2, SNRPD2, CORO1B, GET3, ABTB1, MAFF, MRPL41, FES, GSTP1, PPP1CA, SEPTIN5, TMEM258, UBALD2, C8orf82, CD63, FUOM, FAU, COX8A, S100A9, NR4A1, DPM3,
PDLIM4, ARF5, COPE, ARID5B, IER3, COMMD4, BCL7C, ABHD4, NT5C, NPC2, CIAO2B, CDC20, MS4A15, RALY, TMEM134, KRT17, RNASEH2A

Decreased expression (64):
- RPS7 (ribosomal protein S7)
- NDUFAF8 (NADH:ubiquinone oxidoreductase complex assembly factor 8)
- MCAM (melanoma cell adhesion molecule)
- EBNA1BP2 (EBNA1 binding protein 2)
- DNAJC5 (DnaJ heat shock protein family (Hsp40) member C5)
- HSP90AB1 (heat shock protein 90 alpha family class B member 1)
- SCD (stearoyl-CoA desaturase)
- PFDN1 (prefoldin subunit 1)
- TUB (TUB bipartite transcription factor)
- TUBB2B (tubulin beta 2B class IIb)
- SH3D19 (SH3 domain containing 19)
- TPM1 (tropomyosin 1)
- JPT1 (Jupiter microtubule associated homolog 1)
- CRABP2 (cellular retinoic acid binding protein 2)
- COPS9 (COP9 signalosome subunit 9)
- COL12A1 (collagen type XII alpha 1 chain)
- KRT75 (keratin 75)
- S100A10 (S100 calcium binding protein A10)
- DDX1 (DEAD-box helicase 1)
- MSMO1 (methylsterol monooxygenase 1)
- GLIPR2 (GLI pathogenesis related 2)
- HNRNPA2B1 (heterogeneous nuclear ribonucleoprotein A2/B1)
- GPR107 (G protein-coupled receptor 107)
- MAGED1 (MAGE family member D1)
- DDX5 (DEAD-box helicase 5)
- DYNLL1 (dynein light chain LC8-type 1)
- PRDX1 (peroxiredoxin 1)
- COX20 (cytochrome c oxidase assembly factor COX20)
- HNRNPD (heterogeneous nuclear ribonucleoprotein D)
- DONSON (DNA replication fork stabilization factor DONSON)
- SNRPG (small nuclear ribonucleoprotein polypeptide G)
- RHOB (ras homolog family member B)
- ATP5F1E (ATP synthase F1 subunit epsilon)
- MTHFD2 (methylenetetrahydrofolate dehydrogenase (NADP+ dependent) 2, methenyltetrahydrofolate cyclohydrolase)
- NRIP3 (nuclear receptor interacting protein 3)
- ANKRD2 (ankyrin repeat domain 2)
- RAN (RAN, member RAS oncogene family)
- TACC3 (transforming acidic coiled-coil containing protein 3)
- DDX46 (DEAD-box helicase 46)
- FKBP9 (FKBP prolyl isomerase 9)
- OTULIN (OTU deubiquitinase with linear linkage specificity)
- PGK1 (phosphoglycerate kinase 1)
- CBX3 (chromobox 3)
- NUCB2 (nucleobindin 2)
- SLC12A7 (solute carrier family 12 member 7)
- MAP1B (microtubule associated protein 1B)
- CDC123 (cell division cycle 123)
- MPC2 (mitochondrial pyruvate carrier 2)
- PLEKHA8 (pleckstrin homology domain containing A8)
- TIAL1 (TIA1 cytotoxic granule associated RNA binding protein like 1)
- FANCA (FA complementation group A)
- HACD3 (3-hydroxyacyl-CoA dehydratase 3)
- POTEF (POTE ankyrin domain family member F)
- DUSP16 (dual specificity phosphatase 16)
- PDCL3 (phosducin like 3)
- AIFM2 (AIF family member 2, ferroptosis suppressor)
- DNAJA1 (DnaJ heat shock protein family (Hsp40) member A1)
- DOCK5 (dedicator of cytokinesis 5)
- MRPL58 (mitochondrial ribosomal protein L58)
- EXOSC2 (exosome component 2)
- HNRNPA3 (heterogeneous nuclear ribonucleoprotein A3)
- FSTL1 (follistatin like 1)
- BTG2 (BTG anti-proliferation factor 2)
- ACYP1 (acylphosphatase 1)

Gene set: AC-38-WM38_10uM
Dose=10uM (Novartis)
